Organism: Homo sapiens
Source: Enrichr library L1000 Kinase and GPCR Perturbations
Set type: genes differentially expressed after knockdown, knockout, mutation or overexpression of the named gene
Resource: https://clue.io/

Up-regulated or higher (300):
DCAF13, TRPM8, SERGEF, RALYL, CCT8L2, LATS1, RANBP3, RRAGB, SOX1, NRL, KCTD3, SLC7A5, CNOT4, ALX3, PPP5C, SEMA3D, LLPH, S1PR2, ZNF174, NPHS1, SRPK2, TCP10L3, SPTA1, DRD3, GNAT1,
NPVF, TTLL5, UBC, PCDHGA3, LINC00472, ZNF701, TAOK3, GABRQ, AAK1, HES2, KCNK10, E2F2, CFAP410, DAGLA, SOX4, IFIH1, TRMT61A, NR2E3, ZNF675, MAPRE3, CDC5L, PCDHGC3, PHKG2, SNTB2, COQ8B,
IGSF9B, CCR8, CACNA1E, PDE12, SRCAP, YY2, SCN2B, ARR3, CLCNKB, SLC2A4, TNFRSF4, CRHR2, NEK1, TECTA, DCAF4, GART, ATN1, FAM66D, TULP1, PIWIL2, CELF3, ANKRD53, FRK, H6PD, GH2,
ERMAP, DOT1L, AHCYL2, MATN1, SLC2A11, CPNE6, EPCIP, IRS4, OCM2, LCOR, LINC00328, MTUS2, ZNF224, SIX5, HOXD12, CADM4, MSX2, CCAR2, ATF7, WIZ, NKX2-5, ZBTB22, IL3, SMG7-AS1, NCLN,
STXBP3, SUPT7L, RAB40C, NECTIN1, RAD50, PRDM10, IKZF1, DIAPH2-AS1, MTNR1B, RAB7A, IVD, TBC1D22B, MRM1, TXLNG, IGLV6-57, TJAP1, KIAA1654, PROP1, BTRC, DCLK2, KLHL22, ZNF205-AS1, RTF1, C8orf44, RXFP3,
CPLANE2, PRUNE1, NHLH2, IFT54, FGF23, EXOG, DNAJC28, DNAJC13, SETDB1, PPP4R4, KIF25-AS1, RNF5, TUB, MAGEC3, PCDH9, PPP1R37, PFKFB2, DTX3, HEXA-AS1, DUX4L8, IREB2, PFN1, ZKSCAN5, SLC9A7, THRA,
MASP1, AFDN, IL12RB1, DENND6B, NAT8B, EMX1, IGH, SPMAP2, KRT84, PRX, ADCYAP1R1, SSX7, PRO2012, NEUROG3, ZNF549, PHKG1, SPATA31F2P, PCDHGB6, CDC14A, KIF26B, RUNX1, XCR1, PDZD7, DTNA, MR1,
KCNE1, GPRASP3, HTR7, OR3A2, POU3F4, SPIN2A, HCRT, ZFHX2, MYH7B, ZFYVE26, EYA3, PCDHGA11, MTMR8, SLC25A32, MCM3AP, PAGR1, GNRHR, SCRN3, ZSCAN2, MMP27, PLA2R1, TAS2R13, RRH, ADGRV1, PTCH2,
ALDH3B2, ALX4, GUCY1B2, VENTXP1, XYLB, GJC2, THAP3, TAF6L, CCDC82, TBX1, GH1, ACOT11, ZNF556, DSTYK, PCDHA10, TCL6, CABP2, GK2, HPS1, STK38, JPH2, FMO6P, ATXN7L1, RREB1, MAPK4,
ETV2, PPARA, FGF5, ATP1B4, WDR77, DNALI1, EXOC7, RAC2, PICK1, GPR137, PHKA1, ZNF154, CYB5R1, GHSR, GPR157, FBXL8, ZNF79, PDPR, LRRN2, CPSF4, ZBTB7B, VPS45, DPYS, SNX27, RXRB,
APOE, CIITA, RBBP9, H4C7, COPS8, ELL, GRIK4, DSCR4, RUNX2, USP49, ZNF343, ZFC3H1, KCNJ1, SLC25A42, MMP24, ZNF132, FSHB, SIGLEC8, ERBIN, C5AR2, ATPAF2, CNGB1, TUBGCP2, SIRT4, PLD2,
RASSF4, MAPK13, PRP4K, TRIM23, HTR1A, FCGR1A, ANKRD26, MTAP, CASR, ZNF35, INPP5E, OR7E24, AVPR1A, IL9R, SLC34A1, RFX1, CYTH4, DNAJC17, C3orf36, CEP41, KLF17P1, FBXL18, CPB1, BMP7, FAM86C1P

Down-regulated or lower (300):
VAX2 TAS2R7 JMJD6 TOP3A ZNF473 CHST10 SPRYD7 CYLC1 CENPO MYEF2 PIWIL1 UCP2 ACTL7B SHBG ANGEL2 BSN EDC4 MYO10 ANXA2 RPP30 GPR107 TULP2 ATG10 RAD51 ZFP64
DNAJC9 MON1B IRGC RPS2 EEF1G CACYBP HJURP STRAP U2AF2 GPX5 POLR3F SLC13A4 RECQL4 KIR2DS5 TESPA1 RPS15A HIRIP3 LRRC20 MTHFD2L OAS1 RPS23 LDB1 NOL6 KIR2DL1 KIR2DS3
SLC41A3 KRT8P12 MRPL17 CAMKK2 STOML1 TEX15 RPL30 ANKMY1 AGRP INSL6 ENOX2 FAM3A LDHAL6B LZTS1 UMPS VCP AUNIP H3-4 MBOAT7 AKAP4 TMEM222 GAPDH KLHL25 CCHCR1 DAZAP1
AKAP3 VAPB SNAPC5 SPR FANCA NUP54 TIMELESS NEK4 NKX3-2 HMGB1 OPRL1 LENEP CTNNA3 CD6 PKMYT1 HOXB8 LAS1L RPL7A WDCP TMCO1 ERI2 NPFFR1 FAM89B TPT1P8 KAT5
GCM1 UBOX5 STIL TRAF2 PIGA TAAR3P PIN1P1 GAK LPAR4 CLP1 BRD1 TBL2 LILRP2 TTK RNF32 BTC BRCA1 NCR1 WNT1 ZSCAN5A KDM4D GP6 PCIF1 NOCT UBTF
CCRL2 SFI1 PHLPP2 CENPA RAD54L SOD3 LEMD3 RNASEH1 GZMM SIGLEC5 ID2B KIFC1 RPL27 ABRAXAS2 POLR2C KIR2DS2 AKAP11 TLX1 CSTF2 WSCD2 ITPK1 EVPL HTT CTDP1 KNOP1
GNAS BTG4 CHRM4 FNDC11 NCAPH PAX9 MBL1P BUB1 ACTR5 H2AP CATSPERG AGFG2 MBD2 OR10C1 CFL1 GRTP1 CREM RPL14 CDKN2D KIF15 CALM3 KHDRBS1 LPAL2 MLN GSG1
DHODH BMP10 REEP4 TAF4 DLX4 PDE4D KIF4A CST8 GSTT4 FOXL1 CCDC70 PRDM16 LOC100131298 KLHL23 CACNG4 ISG20L2 CDC25C RIPPLY3 ARHGAP45 ACKR2 CNOT9 PAX7 ZSCAN12 PLA2G2E LRAT
VDAC2 LOC81691 ANXA2P1 CHTOP KCNK7 SYNGR4 PTTG3P BANP PARP6 FANCC DYRK1A NEDD9 GRK6 MFAP3 OTUD7B CHUK PRC1 SNRNP200 LGR5 BIRC5 TWNK SLC25A14 ZDHHC7 TNK1 PRIM1
CSNK1G2 KRTAP1-1 PSMC3IP METTL5 MC1R CCDC9 NUP93 OGFOD2 EMC1 COL19A1 FARP2 TRAV8-3 DPH5 ACRV1 CCKAR KIF2C PRKN RPSA RBMX2 CHRNA9 RSL24D1 PSMA7 NRF1 FBXO41 GNG13
POLR2D UGGT1 ZNF142 MAP3K6 MRPS14 SRBD1 SLC6A16 FLJ20712 UBE2D1 RBL1 CALM2 MKI67 KRT81 TROAP NCAPH2 FGF12 HP1BP3 PIGO CHAT IL1RAPL2 MYO9B CDC7 CBR1 ORC6 TSSK1B
RSPH14 UBE2I EIF4E2 BBIP1 TOP2A RPL36AL PRKAA2 ADAM2 ADAM18 LMO1 FNDC8 HILPDA FGF22 NSD2 MTNR1A BRF2 ANKHD1 TRAIP CENPF LYZL6 ETV7 DDX19A EPB41L4A ATP8A2 CAPN10

Set: IKBKE knockdown 96h A549
